Gene list: Halcinonide
Species: Homo sapiens
Database: Enrichr library LINCS L1000 Chem Pert Consensus Sigs
Set type: genes differentially expressed after treatment with a drug or compound
Resource: https://maayanlab.cloud/sigcom-lincs/#/Download

Up-regulated or higher (246):
FSTL3, FPR1, PRKCD, USP13, KRT81, TACC3, PER1, TSPAN4, GADD45B, FOXD1, EFEMP1, C3, FGB, LSM5, EBAG9, THAP11, NNMT, ASPA, GNAS, DPYD, KBTBD11, KYNU, S100A8, DEPP1, ECHDC3,
NFKBIA, MPZL2, TLR2, DNAJC15, ARNT2, SGCE, SQOR, APOLD1, NAT1, MT1E, PTGES, PEX11A, GLRX, ALCAM, BDH1, PDZD2, KCTD9, FGL2, CYB5A, CDC20, HILPDA, SRD5A1, WDR13, MRPS16, BST2,
POSTN, OSBPL10, KMO, L1CAM, CNIH4, CYP4B1, CLIC5, LOX, SLC39A14, FOXO1, KRT17, ADCY9, CEBPD, LPCAT1, TIMM17B, CFH, NAMPT, CPS1, SLA, CFD, WWC3, ADIPOR2, POLE2, MXRA5, MYO1B,
PRR15L, IRS2, MSRB2, BIRC3, PON3, ACSL1, MTUS1, NOL3, SOD2, C1QB, ASS1, FGFR2, TMSB15A, CEBPB, FAIM, TRIM29, PRKAG2, SOX11, ADH1B, CDKN3, SLC38A1, NETO2, ADH1C, IFI44L, HACD2,
MRPL15, HOXC6, GSTA1, CHPT1, SERPINA1, MAPKAPK2, S100A9, PLAAT3, INSR, RBPMS, ITIH5, MT1HL1, MKNK2, KLF2, IGFBP6, ERBB2, ALOX5, TIMP4, ETFB, ANPEP, PDGFRL, ASPN, PROS1, IRAK3, ABLIM3,
NUSAP1, GCH1, HMGB3, PPL, SYBU, CAPN1, KRT14, ATAD2, EMP2, SLC75A1, RGS2, LYRM1, SKAP2, ANGPTL4, PRODH, SCEL, CPE, SLC2A5, CAMSAP2, METRN, DTX4, PLCE1, RYR1, SERPING1, MFAP5,
TP53I3, VSIG4, ADIRF, MT1M, CDKN2C, JADE1, DUSP1, SEPHS1, ADGRF5, PDLIM1, CSTA, GALNT14, PAPSS2, STAT1, SLC26A2, SLC31A2, CIAO3, TMEM204, MS4A4A, GPD1L, AQP3, SAP30, MT1H, ZNF586, OPN3,
NMU, DDIT4, AOX1, MBD2, SLPI, PXDN, IFITM3, CA12, DMD, DCN, ADGRG6, CPM, YME1L1, NEFM, CD40, HMGB2, TAX1BP3, LAMA3, JADE2, CHST15, PDK4, ALOX15B, RTN1, SLC19A2, CP,
GTSE1, RNF139, SGCB, PRPH, UGT2B17, DDX42, MCL1, MT1X, MAOA, AHNAK2, SDC1, FABP4, ZBTB16, TMT1A, SGK1, HMGN3, IFITM2, KRT7, MGMT, RAPGEF5, DMBT1, ZFP36, KLF9, KIF20A, GYS1,
SLC37A4, RAD51C, FKBP5, AREG, CD163, FGG, SLC4A4, SCNN1A, SERPINE1, TIMM9, IFIT1, INHBB, GLUL, CES2, LPL, SLBP, RGS1, SLC43A3, SIK1, CHEK2, TSC22D3

Down-regulated or lower (246):
A2M, ABCC4, ACAT2, ACTG2, ADAM19, ADD3, ADGRG1, AGR2, AHI1, AKR1B10, ALDH1A2, AMACR, AMIGO2, AOC1, APOA2, APOBEC3B, APOBEC3G, ARAP2, ARL4C, ASCL1, ATF3, ATP2B1, ATP2B4, ATP9A, ATXN1,
BAG2, BCL2A1, BEX1, BHLHE40, CACNA1A, CADM1, CAST, CCK, CCL2, CD44, CDC42EP3, CDK17, CEACAM1, CEACAM5, CEACAM6, CEMIP, CES1, CHST1, CLCN3, CLU, CNN1, COLEC12, CORO1C, COTL1, CPA3,
CSRP1, CST1, CST3, CX3CR1, CXADR, CXCL1, CXCL3, CXCL8, DACH1, DEFB1, DES, DKK3, DLX2, DNAJC6, DNMBP, DOCK10, DSTN, DUSP4, E2F2, ECM1, EFHD2, EGR3, ELF3, EMX2, ENC1,
EPCAM, EPHA4, ERAP2, ERBB4, ESR1, F2RL1, FAM117A, FAM171A1, FERMT1, FJX1, FLNA, FOSL1, FOXF1, FXYD3, FZD10, GAD1, GALNT6, GALNT7, GDF15, GEM, GMPR, GNAI1, GPX2, GSTM3, GSTO1,
GSTP1, HAT1, HBEGF, HEPH, HEXB, HMGCR, HMOX1, HSPA1A, ID4, IER3, IGFBP3, IL13RA2, INPP5F, INSIG1, ITGA4, ITGA6, ITGB3, ITM2C, ITPRID2, JAG1, JAM3, JUN, KAZN, KRT18, LBH,
LCN2, LEF1, LGALS1, LGALS3, LGR5, LPXN, LY75, LYPD1, LZTFL1, MACF1, MAFF, MAP4K4, MARCKSL1, MAST4, MDK, MEIS1, MICAL2, MMP10, MMP12, MMP7, MTCL1, MYB, MYLIP, MYLK, NAV3,
NFAT5, NQO1, NR1D2, NRIP3, NTS, OLFM4, PAGE4, PALLD, PAMR1, PCP4, PCSK1, PHLDA1, PHLDA2, PKIG, PLAUR, PLCB1, PLPP3, PLS1, PNKP, PRKACB, PRKCQ, PRNP, PRUNE2, PTN, PTPRD,
PTPRN2, QPCT, QPRT, QSOX1, RAB3B, RAMP1, RAP1GAP, RBP1, RBP4, RCN1, RDH11, RGS10, RNF43, RPS4Y1, SACS, SATB2, SCD, SCGB2A1, SCN3A, SEMA4C, SERINC5, SERPINE2, SERPINI1, SH2B3, SLC14A1,
SLC44A4, SLC7A11, SMAD3, SMOX, SORL1, SOSTDC1, SOX9, SPARC, SPATS2L, SPINK2, SPP1, SPRY2, SQSTM1, SRC, SSH1, ST6GALNAC2, STEAP1, STK10, STX1A, SV2A, SYNJ2, SYT1, TARP, TBX3, TFF3,
TLR4, TMEM158, TOX3, TRIB2, TRIM44, TRPV2, TSPAN1, TSPAN5, TSPAN7, TTC3, TUBA1A, TUBB2A, TUFT1, UCHL1, VAV3, WIF1, WLS, WNT5A, XCL1, XYLT1, ZSCAN18
